Gene list: CPC015 ASC 24H-podofilox-10.0
Species: Homo sapiens
Database: Enrichr library LINCS L1000 Chem Pert
Set type: genes differentially expressed after treatment with a drug or compound
Resource: https://clue.io/

Up-regulated or higher (24):
ALDH9A1, ALDOA, ARL4C, BAD, CDC14A, CLEC1B, CYP2R1, EXT1, FAM131B, GYG2, HSPG2, HUS1, ISYNA1, ITGA2B, ITGB5, ITGB6, JPT2, MTMR7, NPAS2, NUS1P3, PATZ1, RECK, SMC1A, TNFRSF11B

Down-regulated or lower (35):
- PTPN6 (protein tyrosine phosphatase non-receptor type 6)
- CREB1 (cAMP responsive element binding protein 1)
- CD81 (CD81 molecule)
- PAK4 (p21 (RAC1) activated kinase 4)
- AMACR (alpha-methylacyl-CoA racemase)
- BTF3 (basic transcription factor 3)
- GAR1 (GAR1 ribonucleoprotein)
- CYP1A1 (cytochrome P450 family 1 subfamily A member 1)
- MYL9 (myosin light chain 9)
- EPM2A (EPM2A glucan phosphatase, laforin)
- CD33 (CD33 molecule)
- BRAP (BRCA1 associated protein)
- BRD4 (bromodomain containing 4)
- CEACAM1 (CEA cell adhesion molecule 1)
- GIT2 (GIT ArfGAP 2)
- BHLHE40 (basic helix-loop-helix family member e40)
- DENND2D (DENN domain containing 2D)
- ADGRE5 (adhesion G protein-coupled receptor E5)
- ABCC6 (ATP binding cassette subfamily C member 6)
- BACE1 (beta-secretase 1)
- NFIB (nuclear factor I B)
- NFX1 (nuclear transcription factor, X-box binding 1)
- IFRD2 (interferon related developmental regulator 2)
- ASGR2 (asialoglycoprotein receptor 2)
- GRM1 (glutamate metabotropic receptor 1)
- MFSD1 (major facilitator superfamily domain containing 1)
- SPP1 (secreted phosphoprotein 1)
- LOC400084
- CHN1 (chimerin 1)
- APOC4 (apolipoprotein C4)
- GNAT1 (G protein subunit alpha transducin 1)
- DLEC1 (DLEC1 cilia and flagella associated protein)
- BRCA2 (BRCA2 DNA repair associated)
- TRIM13 (tripartite motif containing 13)
- CHRNG (cholinergic receptor nicotinic gamma subunit)
